# Clpp KO mouse GSE40207 sample 407

Organism: Mus musculus
Source: Enrichr library Gene Perturbations from GEO
Set type: genes differentially expressed after knockdown, knockout, mutation or overexpression of the named gene
Resource: http://www.ncbi.nlm.nih.gov/geo/

Up-regulated or higher (274):
1110059G02Rik, 1700003E16Rik, 1700015C15Rik, 1700028N14Rik, 1700110K17Rik, 2810405F15Rik, 4930481B07Rik, 4933433G15Rik, 5730419F03Rik, 6330409D20Rik, 9230109A22Rik, A830039N20Rik, A930003A15Rik, Acsf3, Actc1, Adamtsl5, Adgrg5, Adhfe1, Agrp, Ak1, Alb, Aldh1l1, Aldh4a1, Aldoart2, Alg3,
Alkbh7, Ankrd2, Aqp4, Armcx4, Arrdc2, Atcayos, Atp2a2, B230311B06Rik, B930025B16Rik, Bckdhb, Blnk, C1qa, C2, Ca14, Casq2, Casr, Ccl6, Ccnd1, Cd274, Cd28, Cdkn1a, Cebpd, Cers1, Ces5a, Cnpy1,
Cntfr, Cntnap2, Col7a1, Csrp3, Ctsh, Cuzd1, Cxcl9, Cyb5a, Cyp1a1, Cyp2f2, Cyp3a11, Cyp4f18, D3Ertd34e, D730045B01Rik, Dcxr, Ddit4, Ddt, Defa-rs12, Depp1, Dmpk, Dnd1, Dnph1, Gpt, Dusp18, Dusp26,
Dynlt1b, Echs1, Egln3, Emid1, Fasn, Fbxo2, Fcna, Fgfbp1, Fhl2, Fhl3, Fxyd6, Fzd9, Gadd45g, Gbp10, Gbp2, Gbp3, Gbp7, Gcdh, Galt, Gm16364, GM19576, Gm3844, Gm9706, Gnmt, Golga7b,
Gpx3, Grem2, Grin2c, Gsta4, Gstk1, Gstm1, Gstm2, H2-Eb2, H2-Q10, H2ac18, H3c11, H3c15, H4c8, Hmgb3, Hmox1, Homer2, Hspa1l, Htra4, Ifi205, Ifi44, Ifi47, Ifih1, Ifit1, Ifit2, Ifit3,
Ifitm3, Igsf8, Igtp, Iigp1b, Inpp4b, Insyn1, Ip6k2, Irf7, Irgm1, Irgm2, Irx5, Islr, Itgb1bp2, Kazald1, Kcna5, Kcnab1, Kcnma1, Kctd11, Khdrbs3, Klf15, Lactbl1, Lama1, Ldhb, Lgals3bp, Lgals4,
Lgals9, Lhpp, Lmod1, Lmod2, Lmod3, Lrtm2, Ltb, Ly6a, Ly6e, Lzts3, Maff, Mboat2, Mcm2, Mettl21e, Mn1, Mpst, Mthfd2, Mybph, Myh10, Myh2, Myh3, Myh7, Myl2, Myl3, Myom3,
Myoz2, Nbdy, Ndrg4, Neu2, Nfkb2, Nlrc5, Nnt, Nrep, Oas1g, Oas2, Oasl2, Olfm1, Oxct1, Padi2, Parn, Parp14, Parp9, Pdlim1, Phf11a, Pitx2, Pak1, Pla2g5, Plac8, Plet1os, Plin3,
Pnck, Pole, Pou6f2, Ppara, Ppm1k, Ppp1r1a, Ppp1r27, Ppp2r3d, Prodh, Proscos, Prss55, Psme1, Ptgds, Pxmp2, Rab3a, Rdh7, Retnla, Ripor3, Rogdi, Rsad2, Rtp4, Rwdd2b, Samd9l, Scd1, Selenbp1,
Selenbp2, Serpina1c, Sh2d4a, Sh3rf2, Shmt1, Sipa1l1, Slc15a2, Mup1, Slc25a34, Slc2a1, Slc43a1, Slfn2, Slfn8, Smap2, Smpd5, Smtnl1, Stat1, Stum, Sytl2, Tbc1d4, Tceal3, Tceal7, Tceal8, Tgtp1, Thrsp,
Tm7sf2, Tmem143, Tmem52, Tmx2, Tnfaip2, Tnnc1, Tnni1, Tnnt1, Togaram2, Tomm34, Tpm3, Trim30a, Tst, Ttc38, Ttr, Usp18, Vac14, Wbp2nl, Wnt11, Wnt4, Xirp1, Zdhhc23, Zfp385a, Zfp579

Down-regulated or lower (325):
1110046J04Rik, 1700001O22Rik, 1700009N14Rik, 1700029H14Rik, 2210411A11Rik, 2310022B05Rik, 2610002J23Rik, 2810043O03Rik, 3110001I22RIK, 3110035G12Rik, 4930504B08Rik, 4930512H18Rik, 5230400M03Rik, 5330438D12Rik, 6330417A16Rik, 6720427H10Rik, AA407881, Acp5, Adam3, Adgrl1, Adipoq, Adm, Ago1, AI317395, AI481207,
Alas1, Amhr2, Angptl4, Ankrd1, Ankrd50, Anxa7, Aoc3, Aplnr, Arl6, Arrdc3, Arsa, Aspn, Atxn7l1, AV099323, AW413774, B230398E01Rik, B3gnt2, BB070754, BB144871, Bbs5, Bcl2, BE949265, Bltp3b, Bmp5, C330006P03Rik,
Cables2, Capg, Ccdc136, Ccdc71l, Ccl11, Ccn1, Ccne2, Ccng2, Ccnl2, Ccp110, Cd1d1, Cd38, Cd68, Cdc42bpg, Ces1f, Cfap20, Cfap276, Chodl, Chst11, Chst7, Chsy1, Cldn5, Clpp, Cnot7, Coil,
Col24a1, Cox8c, Cpeb1os1, Cpne2, Crisp2, Crlf2, Ctdspl, Ctla2a, Cxcl14, Cygb, Cyp2e1, Cyp39a1, Cypt12, D630008O14Rik, Dcaf17, Ddr1, Dennd2c, Dnase1, Dnmt1, Dock11, Dr1, Dsn1, Dusp14, E230012J19Rik, Eda2r,
Eea1, Egr1, Eif4g1, Ell2, Emp1, Enoph1, Enpep, Hlf, Fabp4, Fam177a, Fam199x, Fam229b, Fam241a, Fam3c, Fbln7, Fbp1, Fbxo33, Fibin, Fmod, Fmr1, Fnip2, Gadl1, Galnt7, Gan, Gapdhs,
Gk2, Gm527, Gpnmb, Grk4, Gsg1, Gstt2, Gtsf1l, H1f7, H1f9, Hacd2, Hbegf, Hdac6, Hlx, Hmgb4, Hook2, Hoxa9, Hp, Ibtk, Ift74, Igkj1, Il1r1, Iqcb1, Irak2, Irf5, Irx3,
Itga1, Jchain, Junos, Kcng4, Kctd7, Klf10, Klhl2, Klhl29, Klk1b26, Knop1, Ldhal6b, Ldhc, Lep, Lonrf3, Lpar6, Lratd2, Lurap1l, Mael, Mdfic, Mef2a, Mettl18, Mfhas1, Mgat4b, Mir100hg, Misfa,
Mpped2, Mras, Msantd5f10, Msh6, Msrb3, Musk, Mustn1, Myct1, Mylk4, Myo5a, Naalad2, Ndrg3, Net1, Nipa2, Nmb, Nnmt, Myc, Nsmce2, Nudt12, Nudt14, Nxpe4, Ofd1, Ogt, Olfml3, Otub2,
Otud4, Pacrg, Panx1, Pcolce2, Pfkfb3, Pigf, Pgk2, Pgm2l1, Phlda1, Pias2, Pim1, Pkp2, Plcl1, Plekha3, Pnpla3, Podn, Ppip5k1, Ppp1r13b, Prg4, Prkar2b, Prkd1, Prkra, Prm1, Prm2, Prss59,
Prune2, Ptger4, Qtrt2, Rab13, Rab40b, Rai14, Ralgapa2, Rasal2, Rassf7, Rdh10, Relb, Rgcc, Rlf, Rnf125, Rnf144a, Rom1, Ropn1l, Rps6ka5, Rrad, Rrp8, S100a4, Samtor, Sec24d, Serinc3, Serpinb1a,
Serpinb6a, Slc15a5, Slc25a30, Slc25a36, Slc30a2, Slc35b3, Slc35f5, Slc35g1, Slc43a3, Slc4a10, Slc7a10, Smarca1, Smcp, Smim10l1, Sncg, Snx12, Snx32, Spata19, Spata33, Spata4, Ssty2, Stard6, Stau2, Stk17b, Sumf1,
Syce2, Tada2b, Tcea2, TCTE3, Tekt1, Tes3-ps, Tex30, Thbs4, Themis3, Tle1, Tmem17, Tmem245, Tmem35b, Tmem37, Tmem45b, Tnmd, Tnp1, Tnp2, Tpx2, Trim47, Tsga8, Tspan5, Tspan6, Tuba3a, Txnip,
Ube3d, Ubtd2, Ucp3, Usp13, Vwa1, Vwa3b, Vwa7, Wdr59, Wnk3, Wrnip1, Ybx2, Zbtb1, Zbtb12, Zbtb14, Zc3h12c, Zfp146, Zfp267, Zfp280b, Zfp354a, Zfp354b, Zfp566, Zfp647, Zfp759, Zfp879, Zfp958

Study: GSE40207
